Gene set: BRD-K48488978_YM-201636_BT20_3_h_1.11_um
Species: Homo sapiens
Database: Harmonizome dataset LINCS L1000 CMAP Signatures of Differentially Expressed Genes for Small Molecules
Set type: small molecule perturbation
Association: gene-small molecule associations by differential expression of gene following small molecule perturbation
Measurement: gene expression by L1000 assay

Increased expression (14):
- ANK3 (ankyrin 3)
- ATF3 (activating transcription factor 3)
- CCND2 (cyclin D2)
- CDKN1B (cyclin dependent kinase inhibitor 1B)
- CXCL14 (C-X-C motif chemokine ligand 14)
- EMX2 (empty spiracles homeobox 2)
- ESR1 (estrogen receptor 1)
- FCGBP (Fc gamma binding protein)
- FGFR3 (fibroblast growth factor receptor 3)
- MFHAS1 (multifunctional ROCO family signaling regulator 1)
- PEG3 (paternally expressed 3)
- STC2 (stanniocalcin 2)
- VAV3 (vav guanine nucleotide exchange factor 3)
- VNN1 (vanin 1)

Decreased expression (16):
1060P11.3, CXCL9, DNAJA1, HSPA8, IFRD2, IGKC, IL7R, INSIG1, LTF, MAP1B, MET, MICAL2, NEFH, SNAP25, SPOCK1, SPR
